# Topotecan

Organism: Homo sapiens
Source: Enrichr library LINCS L1000 Chem Pert Consensus Sigs
Set type: genes differentially expressed after treatment with a drug or compound
Resource: https://maayanlab.cloud/sigcom-lincs/#/Download

Up-regulated or higher (244):
ABHD14A, ABHD4, ACTA2, ADO, AEN, AHCY, ALDH5A1, ALOX5, ANXA4, AP1G2, AP1S2, APOBEC3G, APOL1, AREG, ASPN, ATF3, BAX, BCL2L1, BCL3, BEX4, BHLHE41, BLCAP, BST2, BTG2, BTG3,
CADM1, CASP8, CAVIN1, CCDC86, CCN1, CCP110, CD52, CDKN1A, CES2, CFB, CIB1, CLEC2B, CLEC7A, CLGN, CLU, COL4A5, COL7A1, COPS8, CPE, CST3, CSTA, CXADR, CXCL13, CXCL14, CXCL8,
CYBRD1, DDB2, DDRGK1, DHRS7, DNAJB2, DNASE1L1, DPH2, DSP, DUSP14, DYRK3, ECM1, EGR2, ELP5, EMC7, ENDOG, EPHA2, EPS8L2, FABP4, FAS, FDXR, FGFR3, FHL1, FOSL1, FUCA1, FXYD3,
GAA, GABARAPL1, GADD45A, GLA, GNPDA1, GPX1, GRN, GSDME, GSS, GSTM3, GSTT1, GUK1, HACD1, HERC5, HLA-A, HLA-B, HLA-C, HLA-DQA1, HLA-F, HLA-G, HOXB2, ID1, IER3, IFI27, IFI30,
IFI35, IFI6, IFIT1, IFIT3, IFITM3, IFT25, IGFBP2, IGFBP6, IL1RN, IMPA1, INPP1, IRF9, ISCU, ISG15, KHNYN, KLF10, KRT13, KRT14, KRT16, KRT17, KRT18, KRT5, KRT8, LAGE3, LGALS3BP,
LIMK2, LRP10, LRPAP1, LY96, MAF, MAFB, MAGEA3, MAGEA6, MAGEH1, MAP7D1, MICALL1, MINDY1, MLLT11, MPDU1, MRPL34, MSL1, MSMB, MX2, MXRA7, NCF2, NDUFB1, NEFH, NINJ1, NISCH, NKX3-1,
NME3, NRIP3, OAS2, OAS3, P4HTM, PCNA, PDLIM2, PERP, PHLDA3, PIDD1, PLD3, PLK2, PLK3, PLPP1, PLXNB2, PMAIP1, PNMA1, PNP, POLE3, POLR2H, POMGNT1, PPIC, PPIF, PRSS21, PSMB8,
PTGER4, PTGS2, QDPR, RAD51C, RALGDS, RAMP1, RBCK1, REG1A, RELB, RETREG2, RETSAT, RFX5, RNF7, RNPEP, RPS27L, RPS6KA1, RSAD2, RTP4, S100A10, S100A11, S100A13, S100A2, SCAND1, SCO2, SELENOP,
SERPINB5, SESN1, SFN, SIK1, SLC10A3, SLC6A8, SLPI, SNAI2, SOX9, SPATA20, SPR, TAP1, TAX1BP3, TCEAL1, TIGAR, TIMM8B, TKTL1, TMEM134, TMEM147, TNFRSF10B, TOB1, TP53, TP53I3, TP63, TRIAP1,
TRIM21, TRIM22, TRIM29, TRIP6, TSPAN1, TSPAN6, TSPAN8, TSPO, TXLNA, UBE2D1, VAMP1, VDR, WDR45, XAF1, YRDC, ZDHHC11, ZDHHC4, ZMAT3, ZNF593

Down-regulated or lower (247):
SLC24A3, CDC25B, CEACAM5, RAPGEF2, CENPE, EGFR, KLF6, NAV2, DDX10, UPF2, S100P, L1TD1, TCF7L2, ARFGEF1, CORO1C, PPARG, ATAD2, TOX3, ME1, ROCK2, CHCHD3, PCSK1, MYO10, FOXJ3, ADK,
FNDC3B, LPAR1, CNN3, TTK, CLIC4, YES1, AKAP12, EIF5A, CEACAM6, MKI67, PAPOLA, MELK, NCK2, VCAM1, TOP2A, SEC63, RAP1GDS1, PRC1, NCALD, CEP350, ZNF277, HMOX1, WDFY3, SERPINA3, RAPGEF5,
AMMECR1, CCNA2, TMEM135, PTPN12, JMJD6, FGF13, ARHGAP12, EPS8, MCM6, MPZL1, GALNT1, CDC20, SLC39A8, LPP, TBCD, CIT, VPS13B, DAAM1, ASCC3, EPHB2, NSF, CHD1, PDS5A, CDK19, ADAM9,
CBLB, APOD, AUTS2, PRKDC, ROCK1, HMMR, MAOB, CST6, RMND1, RHOBTB3, PXDN, PLXND1, GINS2, HERC1, SMARCC1, IGF2BP2, DLGAP5, MAPKAPK2, KIF4A, KIF15, FYN, BIRC5, NRCAM, IGF2BP3, NEDD9,
EDNRB, CANX, SLC7A11, SEMA3A, GMDS, MYO1D, ZC3H13, MAN2A1, PLK1, XYLT1, PCMT1, MYCBP2, NCOA3, BUB1, ATF6, MSH2, COL21A1, PID1, KHDRBS3, EHBP1, ARHGEF7, CDK14, FXR1, EFEMP1, RASA1,
RPS6KA2, DOCK4, CCNB2, LHFPL2, NF1, CREB3L2, INSIG1, NOTCH2, KIF14, MBNL1, KIF20A, MNAT1, TIAM1, WWTR1, NR2F2, NEBL, ZMYM2, PBK, UGP2, CDKN3, LPIN1, PLCB1, UBE3C, CCNC, AGO2,
MGLL, CENPF, TFPI, TCF12, TCF7L1, MSMO1, PTX3, MBNL2, PIK3CB, SMC4, UBE2C, TBL1XR1, CNOT1, ZMIZ1, SETD5, SATB2, CLTC, TLE1, SERPINB9, SYT1, NUCKS1, NPC1, TPP2, FABP7, CENPU,
TBL1X, TRIM24, EPB41L2, PTK2, EZR, FAR2, PRKCA, SCD, LAMA4, JARID2, FRYL, USP10, WAC, ASPM, KAT6A, HBD, NEK2, ITPR2, SLC12A2, MED13, DOCK9, CHD9, SEC14L1, SEL1L, HNRNPA2B1,
ZHX2, PLPP3, TULP4, EPS15, CHD7, TFAP2C, ADCY9, MDFIC, PLIN2, ARHGAP5, ANO10, TRPS1, UBR5, MAP3K5, GNB1, ANKRD28, CASK, DLK1, INSR, CAB39, TFF3, ANP32E, STK3, ARID4B, PIP4K2A,
PITPNC1, CAV2, TXNRD1, RREB1, ANK2, COG5, KPNA2, LTBP1, GRB10, DNAJC12, TNC, CEP170, CP, TSC22D2, PPP1R12A, ECT2, PIAS1, ELOVL6, EML4, SPTBN1, HMGB2, ADAM10
